JNK-IN-5A
Homo sapiens, Enrichr library LINCS L1000 Chem Pert Consensus Sigs

Set type: genes differentially expressed after treatment with a drug or compound
Resource: https://maayanlab.cloud/sigcom-lincs/#/Download

Up-regulated or higher (243):
IER5, NANOG, KIF23, SCD5, S100A12, CKS2, MSN, WDR1, CXCL8, MYDGF, RTCA, CAVIN1, TUBA4A, CRYAB, KIF5B, SLAMF7, FTSJ1, PODXL, TPX2, EN1, GAL, AUTS2, TNFRSF17, SERPINA5, MMP19,
AURKA, BCAT1, TCL1A, KPNA2, ACTC1, HSP90AB1, CDC42EP3, SERPINE1, LYPD1, JPT1, SDC2, MRPL2, SMTN, SERPINB2, AZGP1, CNIH4, NDC80, TAGLN, SLC2A5, CCNA2, GPM6B, COBL, CHL1, KPNA4, FKBP11,
JUN, STK10, GPRC5B, INAVA, PDLIM7, RCAN1, THBS1, DNAJB6, BAG2, CDA, ADORA2B, ESF1, FNBP1, SPHK1, HBD, ASPM, COTL1, LRRC59, DLC1, CCT6A, CXCL3, RUBCNL, TBC1D1, MMP9, HSPB8,
TYRP1, DDX10, LBR, ALB, IL7R, MTIF2, NXF3, PLK1, P3H2, TPM1, CDKN3, CAV1, KRT5, DEPDC1, CDKN1A, L1TD1, CYTL1, CCNB2, TPD52L2, NES, PTPRZ1, UBE2S, DLK1, DLGAP5, SMC4,
SLC39A8, KLK10, PSRC1, PPP1R13L, HACD1, VAMP8, TNFRSF12A, HBEGF, SPDL1, SERPINB5, LPL, FOSL1, IRAK1, PSMD9, ZYX, RALA, JCHAIN, MYBL1, FOXM1, CENPE, CCNB1, CCN1, RPS27L, CHORDC1, TUBB2A,
EBNA1BP2, DCHS1, TFCP2L1, GADD45A, KIF20A, PLK2, SPRY2, RND3, BAG3, JMJD6, BIRC5, HMMR, KIF14, LSM5, TUBB2B, MT1H, SAMSN1, RPL26L1, PLIN3, GLIPR1, SATB2, SH2B3, STAR, DDX39A, MFAP3L,
PLAUR, FSTL1, PUDP, COX7A2, GABRP, POLR3D, PDGFC, CDCA3, PELI1, MT1E, MICALL1, SERPINA1, GPR171, KLF6, MPHOSPH6, OXTR, PDGFA, FLNC, RNF19B, MYO5A, TRIM14, TMEM158, PTTG1IP, MT1HL1, ZWILCH,
ANPEP, FGF13, CCN2, PHLDA2, HOMER3, TIMM13, MARCKS, STK17A, COCH, OLFM4, PTX3, FABP5, FSCN1, ACTA1, SEC61G, WNT5B, CDCA8, SEC62, C5AR1, PADI2, TTK, EPHA2, TPM4, GRB10, DDAH1,
APOBEC3B, ELF5, IFRD1, CD69, WSB2, NFU1, KRT14, FABP7, ACSL1, RAB8B, HSPA8, CD53, CLDN8, CLEC5A, ALCAM, SPAG5, MS4A3, ILK, BUB1, GTSE1, RIN3, LEFTY1, PLS3, S100A2, CLIC5,
PPP2CB, KIF5C, NNMT, CCNC, POLR3G, KLK11, DKK1, FXR1, ACTN4, ACTN1, LIN28A, PHLDA1, CDC20, KRT17, ANXA3, KRT23, DSG1, ITGA6

Down-regulated or lower (250):
ABCB6, ABHD10, ACO1, ADGRE5, AGR2, AHCY, AHR, AKAP11, AKR1B1, AKR1B10, AKR1C1, AKR1C2, AKR1C3, AKR7A2, AKR7A3, ALAD, ALDH1A1, ALDH2, ALDH3A1, ALDH6A1, ALDOC, ANG, APLP2, ASAH1, ASB13,
ASPH, ASPN, ATAD2, ATP1B1, ATP2A3, ATP6V1A, ATP9A, ATXN7L3B, B4GALT5, BEX4, BTBD3, C1S, CADM1, CAMK2N1, CBX6, CCNE1, CCNE2, CD302, CD46, CD99, CDC45, CDCA4, CDK1, CDK4, CDKN1C,
CES1, CFB, CLDND1, CLNS1A, CNNM3, COBLL1, COG5, COL3A1, CPD, CPOX, CPS1, CRIP1, CRYL1, CST3, CTSK, CYB5A, CYP1B1, CYP2E1, DBI, DCAF16, DCN, DDR2, DEPP1, DHRS1, DNAJB1,
DNAJC12, DOCK1, DTL, DUSP6, EAPP, ECHDC2, ECM2, EIF1AY, EIF2AK1, EPHX1, ERMP1, ETFB, EVI5, F5, FBLN1, FIS1, FMO5, FRY, GALC, GCHFR, GCLC, GINS1, GNG11, GPC3, GSTA4,
GSTM3, GUCY1A1, HACD3, HADH, HBB, HBP1, HILPDA, HLA-B, HLA-F, HLTF, HOXA5, HSPA1A, IDH1, IFI44L, IFIT1, IFITM1, IGFBP5, IL1R1, IRF9, KDM5D, KLHDC2, KRT19, LACTB2, LGALS3BP, LGR4,
LRRC17, LTA4H, LTBP3, LXN, MAGED1, MAN2A1, MAPK1, MCM2, MCM3, MCM6, MDFIC, MDK, MFAP4, MFF, MGP, MINPP1, MLEC, MMP11, MOAP1, MORC4, MXI1, MXRA5, MYH10, NID2, NIPSNAP1,
NISCH, NIT1, NME4, NQO1, NR0B1, NR2F1, NRCAM, NUPR1, NUSAP1, OAT, ORAI3, OXA1L, P2RY14, PCK2, PCLAF, PCP4, PCYOX1, PCYOX1L, PDCD6, PDE1A, PDGFRL, PEX11B, PFKL, PFKM, PGD,
PGM1, PIK3C2B, PLTP, POLR2J2, PPA2, PPP1R3C, PSAP, PTGES, PTGIS, PTP4A3, PTPRM, QPCT, RAD51AP1, RANBP1, RBBP4, RERE, RETREG1, RHOBTB1, ROBO1, RPS4Y1, RRM2, SELENBP1, SFTPA2, SLC16A4, SLC16A6,
SLC24A3, SLC25A1, SLC25A36, SLC37A4, SMAD1, SMARCA1, SNCG, SPAG16, STAT1, SULF1, SUOX, SUPT16H, SYP, TCIM, TESC, TM2D1, TM7SF2, TMED10, TMEM106C, TMEM14A, TMEM165, TMEM168, TMEM243, TNFRSF11B, TOMM70,
TOP2A, TOPBP1, TOR3A, TPD52L1, TRAPPC4, TSC22D1, TSPAN31, TST, TUBB, TXNDC9, UBE2A, UBE2C, UCP2, UNG, VCAM1, VLDLR, VPS13B, VPS72, WASF1, WFDC2, WNT5A, WWTR1, YPEL5, ZSCAN18, ZWINT
